Organism: Homo sapiens
Source: Enrichr library LINCS L1000 Chem Pert
Set type: genes differentially expressed after treatment with a drug or compound
Resource: https://clue.io/

Up-regulated or higher (98):
- IQCK (IQ motif containing K)
- NAV2 (neuron navigator 2)
- NFIL3 (nuclear factor, interleukin 3 regulated)
- HSPG2 (heparan sulfate proteoglycan 2)
- CDK1 (cyclin dependent kinase 1)
- NOS2 (nitric oxide synthase 2)
- TMED10 (transmembrane p24 trafficking protein 10)
- KIF22 (kinesin family member 22)
- IL22RA1 (interleukin 22 receptor subunit alpha 1)
- INVS (inversin)
- B9D2 (B9 domain containing 2)
- AFF1 (ALF transcription elongation factor 1)
- PIP4K2A (phosphatidylinositol-5-phosphate 4-kinase type 2 alpha)
- TMEM94 (transmembrane protein 94)
- DRD1 (dopamine receptor D1)
- H2BC8 (H2B clustered histone 8)
- KCNK5 (potassium two pore domain channel subfamily K member 5)
- PPWD1 (peptidylprolyl isomerase domain and WD repeat containing 1)
- OAS1 (2'-5'-oligoadenylate synthetase 1)
- PRKCI (protein kinase C iota)
- DCSTAMP (dendrocyte expressed seven transmembrane protein)
- PRAMEF11 (PRAME family member 11)
- KIAA0894
- OGT (O-linked N-acetylglucosamine (GlcNAc) transferase)
- CBLL1 (Cbl proto-oncogene like 1)
- ZWILCH (zwilch kinetochore protein)
- ALDH18A1 (aldehyde dehydrogenase 18 family member A1)
- CHRD (chordin)
- NPHP4 (nephrocystin 4)
- IL16 (interleukin 16)
- RNF34 (ring finger protein 34)
- ANGEL2 (angel homolog 2)
- EYA2 (EYA transcriptional coactivator and phosphatase 2)
- JMJD7 (jumonji domain containing 7)
- CRYGB (crystallin gamma B)
- COMMD4 (COMM domain containing 4)
- PPP1CA (protein phosphatase 1 catalytic subunit alpha)
- CDC14A (cell division cycle 14A)
- LRPAP1 (LDL receptor related protein associated protein 1)
- IL17RC (interleukin 17 receptor C)
- AKAP13 (A-kinase anchoring protein 13)
- BTF3P11 (basic transcription factor 3 pseudogene 11)
- ST3GAL6 (ST3 beta-galactoside alpha-2,3-sialyltransferase 6)
- CALU (calumenin)
- KRT31 (keratin 31)
- PPFIBP2 (PPFIB scaffold protein 2)
- ANKRD12 (ankyrin repeat domain 12)
- CD81 (CD81 molecule)
- TADA3 (transcriptional adaptor 3)
- ARL6IP4 (ARF like GTPase 6 interacting protein 4)
- TRAM2 (translocation associated membrane protein 2)
- AGK (acylglycerol kinase)
- NPR2 (natriuretic peptide receptor 2)
- DPT (dermatopontin)
- NR4A3 (nuclear receptor subfamily 4 group A member 3)
- NFIB (nuclear factor I B)
- MATCAP2 (microtubule associated tyrosine carboxypeptidase 2)
- ARID4B (AT-rich interaction domain 4B)
- CLDN18 (claudin 18)
- DHCR7 (7-dehydrocholesterol reductase)
- ZNF83 (zinc finger protein 83)
- CYTH2 (cytohesin 2)
- LAMC3 (laminin subunit gamma 3)
- NTRK2 (neurotrophic receptor tyrosine kinase 2)
- IFNW1 (interferon omega 1)
- ANKRD26 (ankyrin repeat domain 26)
- GJD2 (gap junction protein delta 2)
- CAPN1 (calpain 1)
- KLK3 (kallikrein related peptidase 3)
- IVD (isovaleryl-CoA dehydrogenase)
- FDX1 (ferredoxin 1)
- PTGDR (prostaglandin D2 receptor)
- KLHL20 (kelch like family member 20)
- PPIA (peptidylprolyl isomerase A)
- CYLD (CYLD lysine 63 deubiquitinase)
- NRF1 (nuclear respiratory factor 1)
- MYO9B (myosin IXB)
- FTSJ1 (FtsJ RNA 2'-O-methyltransferase 1)
- CCDC25 (coiled-coil domain containing 25)
- CAPN10 (calpain 10)
- AKT3 (AKT serine/threonine kinase 3)
- BMP3 (bone morphogenetic protein 3)
- CAP2 (cyclase associated actin cytoskeleton regulatory protein 2)
- ATXN10 (ataxin 10)
- KDM4C (lysine demethylase 4C)
- ZNF821 (zinc finger protein 821)
- CD33 (CD33 molecule)
- SLC27A3 (solute carrier family 27 member 3)
- IDH2 (isocitrate dehydrogenase (NADP(+)) 2)
- FAM53B (family with sequence similarity 53 member B)
- RASA1 (RAS p21 protein activator 1)
- ADH5 (alcohol dehydrogenase 5 (class III), chi polypeptide)
- SYNRG (synergin gamma)
- COPS8 (COP9 signalosome subunit 8)
- EI24 (EI24 autophagy associated transmembrane protein)
- ADCY3 (adenylate cyclase 3)
- AKR1C1 (aldo-keto reductase family 1 member C1)
- IFT74 (intraflagellar transport 74)

Down-regulated or lower (84):
- ADH7 (alcohol dehydrogenase 7 (class IV), mu or sigma polypeptide)
- AGL (amylo-alpha-1,6-glucosidase and 4-alpha-glucanotransferase)
- AIMP2 (aminoacyl tRNA synthetase complex interacting multifunctional protein 2)
- AKR1B1 (aldo-keto reductase family 1 member B)
- ALOX12 (arachidonate 12-lipoxygenase, 12S type)
- ALOX12B (arachidonate 12-lipoxygenase, 12R type)
- ANGPTL2 (angiopoietin like 2)
- ANO10 (anoctamin 10)
- ANXA11 (annexin A11)
- AQP1 (aquaporin 1 (Colton blood group))
- ASGR2 (asialoglycoprotein receptor 2)
- ATP1B2 (ATPase Na+/K+ transporting subunit beta 2)
- ATRAID (all-trans retinoic acid induced differentiation factor)
- BAHCC1 (BAH domain and coiled-coil containing 1)
- BATF (basic leucine zipper ATF-like transcription factor)
- BBX (BBX high mobility group box domain containing)
- BCL2 (BCL2 apoptosis regulator)
- BFSP2 (beaded filament structural protein 2)
- BSPRY (B-box and SPRY domain containing)
- C2 (complement C2)
- CA4 (carbonic anhydrase 4)
- CATSPERG (catsper channel auxiliary subunit gamma)
- CCR2 (C-C motif chemokine receptor 2)
- CCR9 (C-C motif chemokine receptor 9)
- CD52 (CD52 molecule)
- CDC40 (cell division cycle 40)
- CEBPE (CCAAT enhancer binding protein epsilon)
- CENPC (centromere protein C)
- CEP170 (centrosomal protein 170)
- CHAT (choline O-acetyltransferase)
- CHMP1B (charged multivesicular body protein 1B)
- CHPF2 (chondroitin polymerizing factor 2)
- CIB2 (calcium and integrin binding family member 2)
- CLDN7 (claudin 7)
- CNPY2 (canopy FGF signaling regulator 2)
- COL11A2 (collagen type XI alpha 2 chain)
- COL18A1 (collagen type XVIII alpha 1 chain)
- CSNK1A1 (casein kinase 1 alpha 1)
- CYP3A43 (cytochrome P450 family 3 subfamily A member 43)
- DAG1 (dystroglycan 1)
- DICER1 (dicer 1, ribonuclease III)
- DNAJC22 (DnaJ heat shock protein family (Hsp40) member C22)
- DRAM1 (DNA damage regulated autophagy modulator 1)
- EED (embryonic ectoderm development)
- EFNA5 (ephrin A5)
- EIF5B (eukaryotic translation initiation factor 5B)
- EPHA3 (EPH receptor A3)
- ESR1 (estrogen receptor 1)
- F7 (coagulation factor VII)
- FAM13A (family with sequence similarity 13 member A)
- FAM149A (family with sequence similarity 149 member A)
- FAM149B1 (family with sequence similarity 149 member B1)
- FKBP4 (FKBP prolyl isomerase 4)
- GFRA2 (GDNF family receptor alpha 2)
- GRM7 (glutamate metabotropic receptor 7)
- GSTM1 (glutathione S-transferase mu 1)
- H3C11 (H3 clustered histone 11)
- HCG4 (HLA complex group 4)
- HDAC6 (histone deacetylase 6)
- HFE (homeostatic iron regulator)
- HLA-DMA (major histocompatibility complex, class II, DM alpha)
- HNRNPAB (heterogeneous nuclear ribonucleoprotein A/B)
- HNRNPH2 (heterogeneous nuclear ribonucleoprotein H2)
- HSPG2 (heparan sulfate proteoglycan 2)
- ID2 (inhibitor of DNA binding 2)
- IFNA2 (interferon alpha 2)
- KIF14 (kinesin family member 14)
- KNL1 (kinetochore scaffold 1)
- MBOAT7 (membrane bound acylglycerophosphatidylinositol O-acyltransferase MBOAT7)
- NEUROG3 (neurogenin 3)
- NGRN (neugrin, neurite outgrowth associated)
- NIPSNAP2 (nipsnap homolog 2)
- NREP (neuronal regeneration related protein)
- NUP62 (nucleoporin 62)
- RFX5 (regulatory factor X5)
- RUVBL1 (RuvB like AAA ATPase 1)
- SH3BP5 (SH3 domain binding protein 5)
- SNX6 (sorting nexin 6)
- SPDL1 (spindle apparatus coiled-coil protein 1)
- TEX41 (testis expressed 41)
- TIMM9 (translocase of inner mitochondrial membrane 9)
- UBE3B (ubiquitin protein ligase E3B)
- UTP25 (UTP25 small subunit processome component)
- WASHC3 (WASH complex subunit 3)

Gene list: CPC006 MDST8 6H-pp-110-22.2
